Gene list: Temuterkib_COLO 205
Species: Homo sapiens
Database: Harmonizome dataset Tahoe Therapeutics Tahoe 100M Perturbation Atlas
Description: Temuterkib perturbation in COLO 205 cell line (Tahoe Therapeutics)
Set type: drug perturbation
Association: gene-drug perturbation associations by differential expression of gene following drug perturbation
Measurement: gene expression by RNA-seq

Increased expression (100):
LMO7, ANXA2, DNAJC15, CYP3A5, AREG, GCLC, SPTBN1, LRCH1, SMAD3, PLSCR2, HCN1, TNFRSF21, PHF3, PRELID2, HSPA5, ANKRD10, FAT1, SQSTM1, ERRFI1, TOX3, KYNU, DSPP, DSCAM, USP53, SIPA1L2,
LURAP1L, SDC4, GULP1, MYO1E, LAMB3, ARHGAP26, ARHGAP5, PPP1R15A, DST, DUSP10, EREG, MACC1, ASPH, RNF43, ANO6, VMP1, YAP1, ABCC3, ERN1, SHB, EIF4A2, DSG2, EXT1, EFNB2, PARP4,
LARP4B, MBNL2, IFNGR1, ANXA1, UBR5, CTBP2, AEBP2, SAMD4A, RBM39, OGA, FRMD5, ALCAM, SYNE2, USP54, NEBL, EZR, SDCBP2, DPP4, SOX9, MLPH, TOR1AIP2, AHNAK, RUNX1, LHFPL2, B4GALT5,
TPR, HIVEP2, SDCBP, HNRNPA2B1, LAMC2, HSP90AB1, ELOF1, CLDN12, ITGA2, AFF4, MYH9, CHST15, CTSB, BICRAL, BIRC3, ANKLE2, TMED2, DCBLD2, PARP14, RYK, ARFGEF1, TMEM65, ZC3HAV1, MAGI3, HSPA8

Decreased expression (100):
- LYZ (lysozyme)
- LCN2 (lipocalin 2)
- B2M (beta-2-microglobulin)
- TPT1 (tumor protein, translationally-controlled 1)
- PTMA (prothymosin alpha)
- IFI27 (interferon alpha inducible protein 27)
- EPSTI1 (epithelial stromal interaction 1)
- TXNIP (thioredoxin interacting protein)
- N4BP2L2 (NEDD4 binding protein 2 like 2)
- IFI6 (interferon alpha inducible protein 6)
- HLA-B (major histocompatibility complex, class I, B)
- ZMYND8 (zinc finger MYND-type containing 8)
- GMDS (GDP-mannose 4,6-dehydratase)
- CHST11 (carbohydrate sulfotransferase 11)
- GAPDH (glyceraldehyde-3-phosphate dehydrogenase)
- RPL35A (ribosomal protein L35a)
- MX1 (MX dynamin like GTPase 1)
- EGR1 (early growth response 1)
- TMSB10 (thymosin beta 10)
- RPS6 (ribosomal protein S6)
- RABGAP1L (RAB GTPase activating protein 1 like)
- MX2 (MX dynamin like GTPase 2)
- C6orf132 (chromosome 6 open reading frame 132)
- P4HB (prolyl 4-hydroxylase subunit beta)
- FTL (ferritin light chain)
- PABPC1 (poly(A) binding protein cytoplasmic 1)
- STS (steroid sulfatase)
- LOC102724023 (glutamine amidotransferase class 1 domain containing 3B)
- PLA2G2A (phospholipase A2 group IIA)
- PDIA3 (protein disulfide isomerase family A member 3)
- ERBIN (erbb2 interacting protein)
- HLA-A (major histocompatibility complex, class I, A)
- TAOK3 (TAO kinase 3)
- PRKCA (protein kinase C alpha)
- SCD (stearoyl-CoA desaturase)
- ELF3 (E74 like ETS transcription factor 3)
- IFIT3 (interferon induced protein with tetratricopeptide repeats 3)
- IFITM3 (interferon induced transmembrane protein 3)
- MPHOSPH8 (M-phase phosphoprotein 8)
- RPL34 (ribosomal protein L34)
- TNS4 (tensin 4)
- RPL23 (ribosomal protein L23)
- PTBP3 (polypyrimidine tract binding protein 3)
- RIGI (RNA sensor RIG-I)
- ZFP36L1 (ZFP36 like 1 zinc finger CCCH-type)
- EPHB2 (EPH receptor B2)
- AHI1 (Abelson helper integration site 1)
- SLC38A1 (solute carrier family 38 member 1)
- RAB7A (RAB7A, member RAS oncogene family)
- PMP22 (peripheral myelin protein 22)
- FNDC3B (fibronectin type III domain containing 3B)
- NPSR1 (neuropeptide S receptor 1)
- PTPN12 (protein tyrosine phosphatase non-receptor type 12)
- PIAS1 (protein inhibitor of activated STAT 1)
- TMC5 (transmembrane channel like 5)
- NT5C3A (5'-nucleotidase, cytosolic IIIA)
- ACTG1 (actin gamma 1)
- RPS27 (ribosomal protein S27)
- FTH1 (ferritin heavy chain 1)
- DSTN (destrin, actin depolymerizing factor)
- ISG15 (ISG15 ubiquitin like modifier)
- SP100 (SP100 nuclear body protein)
- PKM (pyruvate kinase M1/2)
- RPS19 (ribosomal protein S19)
- IRS2 (insulin receptor substrate 2)
- RPS8 (ribosomal protein S8)
- CSTPP1 (centriolar satellite-associated tubulin polyglutamylase complex regulator 1)
- LY6E (lymphocyte antigen 6 family member E)
- CST3 (cystatin C)
- S100A9 (S100 calcium binding protein A9)
- CD46 (CD46 molecule)
- LIMA1 (LIM domain and actin binding 1)
- RPLP1 (ribosomal protein lateral stalk subunit P1)
- UBXN4 (UBX domain protein 4)
- POTEF (POTE ankyrin domain family member F)
- RBCK1 (RANBP2-type and C3HC4-type zinc finger containing 1)
- ZNF609 (zinc finger protein 609)
- KRT19 (keratin 19)
- STAT1 (signal transducer and activator of transcription 1)
- ARL4C (ARF like GTPase 4C)
- CPEB4 (cytoplasmic polyadenylation element binding protein 4)
- PTP4A2 (protein tyrosine phosphatase 4A2)
- POLR2A (RNA polymerase II subunit A)
- STAT3 (signal transducer and activator of transcription 3)
- NBR1 (NBR1 autophagy cargo receptor)
- AGAP1 (ArfGAP with GTPase domain, ankyrin repeat and PH domain 1)
- RPL12 (ribosomal protein L12)
- UBE2R2 (ubiquitin conjugating enzyme E2 R2)
- ATP11A (ATPase phospholipid transporting 11A)
- MAP4K4 (mitogen-activated protein kinase kinase kinase kinase 4)
- HSP90AA1 (heat shock protein 90 alpha family class A member 1)
- SREBF2 (sterol regulatory element binding transcription factor 2)
- RPS23 (ribosomal protein S23)
- BMP4 (bone morphogenetic protein 4)
- RERE (arginine-glutamic acid dipeptide repeats)
- RPS29 (ribosomal protein S29)
- RPL11 (ribosomal protein L11)
- NDRG1 (N-myc downstream regulated 1)
- ASH1L (ASH1 like histone lysine methyltransferase)
- TSHZ2 (teashirt zinc finger homeobox 2)
